Organism: Homo sapiens
Source: Enrichr library LINCS L1000 Chem Pert
Set type: genes differentially expressed after treatment with a drug or compound
Resource: https://clue.io/

Up-regulated or higher (16):
ABCA4, ACO2, ADH5, ADM, BUB1, CASP6, CENPS, CRY2, CTDSPL, DNAH3, ESR1, FAIM, GRN, HLA-DQB1, PPID, SMNDC1

Down-regulated or lower (11):
ARSD CEND1 CTSD DECR2 DICER1 HSPA13 MCTP1 MELK PGAM1 QKI TAPBPL

Gene list: CPC012 MCF7 6H-BRD-K72264770-10.0
